Set: BC-95-MO06_0.01uM
Species: Homo sapiens
Database: Harmonizome dataset NIBR DRUG-seq U2OS MoA Box Gene Expression Profiles
Description: Dose=0.01uM, Indomethacin, Cyclooxygenase-1 Inhibitors;Cyclooxygenase-3 Inhibitors;Cyclooxygenase-2 Inhibitors;Non-Steroidal Antiinflammatory Drugs targeting PTGER2, PTGS1, PTGS2, SC5D (Novartis, 3715)
Link: https://pubchem.ncbi.nlm.nih.gov/compound/3715
Set type: drug perturbation
Association: gene-drug perturbation associations by differential expression of gene following drug perturbation
Measurement: gene expression by RNA-seq

Increased expression (5):
BUD31 MYL6 IL34 COLEC11 GNA12

Decreased expression (6):
VPS35, ABCF2, UCK1, DTX3, EPHB4, PKN1
